Organism: Homo sapiens
Source: Enrichr library SysMyo Muscle Gene Sets
Set type: genes differentially expressed in disease samples or models against controls
Resource: http://sys-myo.rhcloud.com/

Down-regulated or lower (300):
SCAMP4 RPIA AP1G1 H2AC11 MIEF1 RPA2 H4C3 CD151 PRR5 MCM10 GYK GZME NUDT19 DUSP5 SAE1 PPP6R3 ERC1 AI597479 GTF2E1 BORA IQGAP3 RAET1D H2BC3 H2AC21 ABTB3
QTMAN ZDHHC2 CPED1 ARF3 SLC38A1 LPCAT1 GART MTFR2 E2F3 NDST1 ZIK1 B3GNT5 SUZ12 RRAS RAD51 PGAP1 TXNIP HINT3 ITPA EDN1 RBMS2 ITFG2 DGUOK RFC1 ZFP280B
ACY1 TRP53I11 USP40 MOSPD3 MET RUMY1 UNG MAP3K11 TWIST2 CDCA7 KNSTRN SLC27A4 NKAP MRPL16 FAM131B TRAK2 SNX15 TIMCC H2BP2 ORC1 SMPDL3B G6PD2 TRMT6 EGR2 PRKACB
CDC25A GSTO1 SLC7A1 ADI1 H2AZ1 EDEM1 TEX261 ANKRD52 FBLIM1 NSMCE4A ARHGAP11A CTDSP2 BCL2L13 AREG CENPU MTHFD2 STAC2 TFRC UHRF1 ZFP930 MAP1A SEMA4B EI24 HOXA1 PACS1
HMGN5 TLCD3A RAD54L2 ING5 2810417H13RIK H2AC8 OLFR773 KCTD2 ABCD1 ZFP580 MYBL2 CMKLR1 D16ERTD472E EIF4E3 ANP32E TRP53INP2 GM5803 GMFB ZFP91 PRIM1 GPRC5A PLEK2 SIPA1 MIMS2 GM15118
GINS1 STX2 MAP2K1 PAPSS2 NETO2 SEC61A2 GLCE WDR76 HCCS HACD4 STK4 LRRC8A HMBS DIABLO LETMD1 RIGI ARHGEF7 H2BC9 DGKA ATP10A PPP2R5A TTC7A UBE2Z MAPK14 CDKN2C
ORC2 DCP2 XPO4 TMEM33 JAGN1 MRGPRA9 METRN DCLRE1B ATXN1L FBXO48 PUS7L PFAS CASP3 CDCA8 WSB2 GPAT4 PLA2G15 POLQ AHCY DEF8 PRKCI TUBB3 TAF4B MKKS RNF44
IDH3A SHKBP1 NCAPG2 ZDHHC18 VAMP3 PPM1L PYCR3 NECTIN1 PLEKHO2 RANGRF TAF9B PLAU GLUL BYSL MCM5 GM7931 1700037H04RIK IL6ST ANKFY1 ZFP512 NAA38 ABCF2 HIST2H3C2 2610034B18RIK SIDT2
CENPI CINP MPP2 PALS2 TSPAN14 TMED8 CAPN5 GLTP ZFP931 MCM3 CENPM PHF19 CBX6 CDC6 H4C9 SNX8 D10WSU102E SLC35A4 CCND1 DSCC1 DNA2 E2F5 DNPH1 AW549877 ECSIT
CASP2 CEP76 H2AC4 H1-1 AQP1 ITPRIPL1 TIAM1 NUDT21 SWT1 MEX3C CHAF1B GRK6 STK35 GJB2 H3C10 THAP2 PKIA CDK6 HS3ST3A1 KCNK5 ARHGAP19 RARG IFRD2 CHEK1 ZFP871
VAMP2 SNX12 SNRPB MDM4 RABL3 HELLS ZDHHC8 H4C6 UPP1 BRCC3 OGFOD1 NTN1 CTDSPL TBC1D4 FOXJ2 ZCCHC24 TMEM62 SNORA20 CMTM6 POLD2 EIF4EBP2 LGR4 CLSPN PDSS1 HSPB6
CRYBG1 ZDHHC16 H3C1 UBFD1 SCMH1 BCAT1 AXL TICRR H2BC6 PSAT1 COA5 MAPK1IP1L CCNE1 SUFU CDC42EP2 TACC3 EVA1C RANBP10 SNORA70 PPP1R13L ARPC3 MAP2 TMEM45A 2410002F23RIK VDR

Set: MGS284 C2c12 myoblast overexpression miR34a v control GSE26764
Study: GSE26764
